# Bmal1 Activates Clock Initiation GSE68416 1

Organism: Homo sapiens
Source: Enrichr library RNAseq Automatic GEO Signatures Human
Set type: genes differentially expressed between conditions of a GEO RNA-seq study

Up-regulated or higher (250):
KLHL14, ITGB8, H4C15, FERMT1, SCN2A, C2orf69P1, LCMT2, TBC1D3D, KBTBD7, ADRA2A, BMPR1B, MAGOHB, KCNJ8, SOX4, JAKMIP2, PAM, FXYD6, RP11-668G10.2, RP11-51L5.5, MT-CYB, RARG, TCF7L2, KRT17P5, SESN3, CKAP2,
GAGE12J, PDGFRA, GTF2H2C, TNNC1, RP3-405J10.5, RP11-589F5.4, RASGEF1B, AL137860.1, ZNF606, DUX4L27, GUCY1A2, AFF3, SLC2A12, HMGB1, IMPG2, PTEN, NT5C1B, ECHDC1, RP3-342P20.2, FBN2, NREP, TMEM37, MTRNR2L4, RAB7B, FREM2,
RPS27A, RPL22, NCAM1, RP11-641D5.1, OXGR1, ITGA6, MTND4P12, SELENOP, MT-ATP8, SMIM11B, MTRNR2L1, MT-CO2, GRIK4, ANKRD26, PSD3, NXT2, NFIA, C22orf46P, GTF2IP1, MTND5P11, FBXL22, PRICKLE4, GLTPD2, ZNF618, TBCEL,
ZXDB, CSRNP3, ABLIM1, KCNQ3, IFT70A, GTF2H2B, MTND2P28, ASIC1, CYP26B1, EDIL3, COL5A2, ZNF326, RP11-814E24.3, DRD1, PCDH18, HMCN1, MT-ND6, MTRNR2L12, FRAS1, ZBTB14, IGFL3, SYT1, DYNLL2, TMSB4X, BCL2L11,
GAPDHP32, MAF, MARCKSL1, GJA9, EIF4EBP2, NEBL, FAM13C, PYROXD2, SH3BP5, BCL11B, SCD, TTC9C, UCP2, CFAP44, MT-ND2, MT-CO1, PRKACB, SEMA3C, STK32A, GJA1, LMO3, NRAS, TPD52, BCDIN3D, C21orf91,
GPRC5A, NPM1, RP11-452N17.1, SACK1A, HMGB3P18, AC027612.3, ZXDA, RP4-803A2.2, PATE2, SSC4D, KIF26B, MTURN, PRDM6, WNT11, GTF2A1, SH3BP4, PHF14, SGK1, PBX1, EPB41L4B, GAGE12C, MTND1P23, MAP2K6, AC171558.1, IGFBP5,
PKIA, ATP6V1G2, TMEM131L, LHX4, MT-ND4, TP53TG3D, CDKN1B, TNS3, TRERF1, ZNF608, SOX2, TMCC2, CT45A7, RNF150, GAGE12D, ZNF658B, GCNT1, RNF43, NPY4R2, SERF1B, AC016734.2, FRMD3, RASL11B, CTD-2545G14.7, PRUNE2,
ADAMTS19, NEFL, EPHA4, CXXC4, MT-ND3, EBF1, DNAJC15, RASSF4, ENPP4, MGAM2, ATOH8, PYURF, BP-21264C1.1, DYNC1I1, MT-CO3, TET1, ZMPSTE24, TIGD2, CCDC121, RP11-383G6.4, ADGRV1, LRRC8D, TPH1, MT-ND5, ENC1,
AVPR1A, RP11-119F7.3, MTCO1P42, LIN7C, BMF, RCAN3, MTRNR2L10, ETAA1, MEIS1, PAK6, PPM1H, ACKR3, FMNL2, AC055733.1, ZNF703, ZFHX4, FAM169A, ZSCAN31, ZNF652, LGALSL, MTRNR2L8, DPYSL2, ATP8A1, OLFML3, TRIM29,
ATOSA, MTRNR2L11, UBE2H, HEPH, HSD3BP3, PCBD1, ROR1, LDLRAD4, TCF4, CTD-2192J16.20, KCNMB3, EHF, RP11-849F2.7, PIK3R3, CCN3, NYNRIN, MTND5P10, SOX5, ZNF827, CT476828.20, CACNB4, MTRNR2L6, GUSBP9, PRSS12, MTATP6P1

Down-regulated or lower (249):
AARS1, ABHD17A, ABTB1, AC005682.6, AC008522.1, AC069368.3, AC090094.1, ACTN1, ADGRB1, ADIRF, AHDC1, AHNAK2, AMIGO2, ARAP3, ARC, ARHGAP23, ARHGEF2, ARHGEF28, BCL2L1, BCL3, BCL6, BHLHE40, C19orf48P, CACNA1H, CAVIN2,
CBX7, CCN1, CCN2, CCNJL, CD44, CDC42EP1, CEP170B, CEP85L, CH17-164J11.1, CH17-296N19.1, CHKB-CPT1B, CMKLR1, COL13A1, COL6A3, CSRNP1, CYFIP1, DBP, DDIT3, DGKD, DMBT1, DNAJB2, DNMBP, DUSP2, DUSP5, EGR1,
EMP1, EPHA2, EVA1A, EZR, FBXL6, FBXO31, FBXO32, FLNA, FMN1, FMNL3, FN1, FOSB, FOSL1, FOXD4L6, FST, FZD8, GADD45B, GAGE12E, GAK, GALNT10, GCNT1P3, GDF15, GFPT2, GFUS, GLRX,
GTF2H2C_2, HDAC7, HERPUD1, HES1, HIRA, HK2, HSPA5, HSPG2, HYAL4, HYOU1, IER2, IER3, IER5L, IFFO2, IL17RD, IL1RAP, IRF2BPL, ITGA2, ITGA3, ITGB3, ITGB5, ITPKC, JUNB, KCNK12, KCNN4,
KLF2, KLF6, LAMB1, LIF, LIMS3, LMF2, LMO7, LRFN4, LRP5L, LTBP2, LTBP3, LZTR1, MAFF, MAST4, MCF2L, MDGA1, MICAL2, MICALL2, MRPS6, MSTO1, MT1E, MT2A, MYBBP1A, MYC, MYEOV,
MYO9B, N4BP3, NBPF8, NDRG1, NF2, NFKBIE, NFKBIZ, NIBAN2, NNMT, NOG, NPAS2, NPIPB5, NPM1P39, NR1D1, NRG3, NUS1, NUS1P1, NUTM2E, OLIG2, OR7E100P, OSMR, PALM2AKAP2, PDGFRB, PDLIM4, PDLIM7,
PER1, PFKFB3, PHC2, PHLDA2, PI4KA, PIEZO1, PITPNM1, PKD1, PKD1P1, PKMYT1, PLAU, PLAUR, PLEC, PLK3, PLXNA1, PLXNA2, PLXNA4, PLXNB2, PLXND1, PMEPA1, PODXL, POLG, PPRC1, PPT2-EGFL8, PRAG1,
PRR4, PTPRCAP, PTPRU, PXDN, PXN, RASGRF1, RDH10, RDH5, RELB, RGS16, RHOT2, RP1-130H16.18, RP11-124L9.6, RP11-136F16.2, RP11-151F5.2, RP11-216M21.1, RP11-438J1.1, RP11-460E7.8, RP11-496I2.5, RP11-613M10.9, RP11-98J23.2, RP5-1187M17.10, S100A16, SBF1, SCN5A,
SDF2L1, SEMA7A, SEPTIN9, SERPINA1, SERPINE1, SERPINE2, SERTAD1, SH3BP1, SH3PXD2A, SH3TC1, SHMT2, SIX4, SKI, SLC1A3, SLC20A1, SLC5A3, SLC6A6, SLCO2A1, SPC25, ST6GALNAC4, STX1A, SYVN1, TBX3, TENM2, TGFBI,
THBS1, TIAM1, TIMP1, TIMP3, TMEM201, TMEM255B, TMPRSS6, TNFRSF12A, TNXB, TRIB1, TRIB3, TRMT61A, TUBA4A, TUBB4B, UBASH3B, UNC5B, UPP1, VASN, VEGFA, XXBAC-B562F10.12, ZBTB38, ZBTB45P1, ZFP36, ZSWIM4

Study: GSE68416
